A549 TEMSIROLIMUS 10UM 24H
Homo sapiens, Enrichr library Sciplex Drug Perturbation Signatures 2025

Set type: genes differentially expressed after treatment with a drug or compound
Resource: https://jaspar.elixir.no/

Up-regulated or higher (498):
AATF, ABCA3, ABCF2, ABTB3, ACAD10, ACSL3, ACTG1, ACTN1, ACTN4, ACTR1A, ACYP2, ADAR, ADAT1, ADGRG6, AGPAT1, AHCTF1, AHNAK2, AIFM1, AKAP12, AKR1C2, ALDH1A1, ALDH3A1, ALDH3B1, ALKBH5, AMIGO2,
ANKRD30BL, ANKRD36, ANKRD6, ANXA11, ANXA2, APBA2, APBB2, ARHGAP18, ARL4C, ARL6IP5, ARMCX5-GPRASP2, ASAP1, ATG13, ATM, ATP5F1A, ATP5F1B, ATP5MG, AXL, BASP1, BAX, BAZ2B, BCAR3, BCAS3, BCL2L11, BMP1,
BMP6, BMPR2, BOD1L1, BRAF, BRCA1, BRD3, BRIP1, BRWD1, BSG, BTBD2, CACNA2D1, CALR, CAMSAP2, CAPNS1, CBR1, CBR4, CCDC91, CCDC92, CDC16, CDC42SE2, CDC73, CDPF1, CEMIP, CEP112, CEP128,
CFAP44, CHST11, CHURC1, CIRSR, CLASP1, CLU, CNKSR3, CNOT9, COX4I1, COX6B1, COX7C, CPLX2, CREBBP, CSGALNACT1, CTNNA1, CTSB, CTSD, CUL1, CUL4B, CUX1, CYBA, CYP24A1, CYP2S1, DCAF7, DCBLD2,
DDX17, DDX5, DDX54, DENND2B, DENR, DHRS3, DHX40, DIPK1A, DLG1, DNMT3A, DOCK9, DPEP2, DPH6, DPY19L1, DPY19L3, DRC4, DST, DSTN, DUSP16, DUSP4, DYNC1I2, DYNLL1, E2F8, EAPP, ECE1,
ECT2, EDF1, EDN1, EEF1B2, EEF1D, EEF2, EEPD1, EFNA5, EIF3M, ENO1, EPHB4, EPS8, ERBB2, ERCC8, ERGIC2, ETV4, EXOC4, F2R, FANCC, FAU, FBLN1, FBXL20, FBXO16, FBXW11, FCHSD2,
FGD1, FGD4, FGD6, FILIP1, FLNA, FMN1, FOXP1, FOXRED2, FTH1, FXYD6-FXYD2, FYB1, GABARAPL1, GABRB3, GALNT10, GAN, GRAMD1A, GSAP, GTF3C1, H3-3B, H6PD, HCFC1, HECTD1, HEXA, HIPK3, HLCS,
HNRNPU, HSP90AB1, HSPA8, HSPH1, HUWE1, ID3, IER2, IER5L, IFT54, IFT81, IGF1R, IGFBP4, IL18, IMMP2L, INPP4B, IRF2BP2, IRS2, ITGB4, ITSN2, JADE2, JAK1, JOSD2, JUP, KCTD1, KCTD20,
KHSRP, KIF16B, KIN, KIRREL3, KMT2C, KMT2E, KRCC1, KRT7, KRT81, KSR1, KYNU, LAMA5, LCMT1, LDAH, LDHA, LDLRAD4, LEPROTL1, LGALS1, LGR4, LPIN1, LRCH1, LRCH3, LRP10, LRP6, MAML3,
MAP2K3, MAP2K5, MAP3K2, MAP4K3, MAP4K4, MAP7, MARCKS, MAST4, MASTL, MDM2, MED25, METTL15, MFHAS1, MGST1, MISP, MORC4, MOSMO, MPG, MRPL13, MRTFA, MT2A, MUC5AC, MVP, MYH9, MYL12A,
MYO1E, MYO9A, MYOCD, NACA, NAGLU, NBR1, NCAPD2, NCAPG2, NEK7, NEK9, NEO1, NINJ1, NIPAL3, NLN, NPAS2, NQO1, NRG1, NRP1, NRP2, NSMCE2, NUP133, ORAI2, OSBPL10, PABPC1, PAF1,
PAPPA, PAQR5, PARD3, PARD3B, PBX1, PCBD2, PCCA, PCDH9, PDE1A, PDE4D, PDE7B, PDE8A, PDPR, PDXK, PEMT, PHB2, PHLDB2, PHPT1, PHRF1, PLCB1, PLEC, PLEKHA5, PMS1, POLK, POLR2I,
PPP1R12A, PPP1R9A, PPP3CA, PRDX5, PRKAA2, PRKCA, PRKCH, PRKD1, PRTG, PSD3, PSMC6, PSMD11, PSME1, PTDSS2, PTMS, PTPN14, PTPN3, PTPN9, PTPRA, PTPRM, RAB27B, RAB28, RAB2B, RAB34, RABEP1,
RABGAP1L, RABL6, RAI14, RANBP17, RAP1GAP, RBBP5, RBM26, RBMS1, RHOC, RICTOR, RNF13, RNF14, RNFT2, RNGTT, RORA, RPL12, RPL13A, RPL15, RPL18, RPL18A, RPL19, RPL26, RPL28, RPL29, RPL3,
RPL30, RPL37, RPL37A, RPL38, RPL4, RPL7A, RPL8, RPLP0, RPLP1, RPLP2, RPS10, RPS12, RPS13, RPS17, RPS18, RPS2, RPS20, RPS21, RPS23, RPS24, RPS25, RPS27A, RPS29, RPS3, RPS4X,
RPS5, RPS6, RPS6KA3, RPS6KB1, RPS9, RPSA, RSL24D1, RSPO3, S100A6, SAMD1, SCAF11, SCARA5, SCARB2, SCFD2, SDC4, SEPHS1, SFMBT2, SFT2D2, SGSM2, SH3PXD2A, SHANK2, SIK2, SKA2, SLC11A2, SLC23A1,
SLC25A37, SMAD3, SMAD6, SMC1A, SNAP29, SNTB2, SNX29, SNX9, SOD1, SPAG9, SPECC1, SRFBP1, SRGAP1, SRPK2, SSBP2, ST3GAL5, ST6GAL2, ST8SIA4, STRA6, STRN3, SUMO2, SWT1, SYNE1, SYNM, TACC1,
TAGLN2, TBC1D16, TBC1D5, TBL1XR1, TBX18, TCEAL4, TCF7L2, TEAD1, TELO2, TESC, TET1, TFCP2, TFDP2, TGFBI, TGOLN2, THSD4, TIPIN, TKT, TLE1, TLE5, TM4SF1, TMEM164, TMPO, TMSB10, TNFAIP8,
TNK2, TNS3, TOM1L2, TP63, TPT1, TRAM1, TRAPPC9, TRIP12, TSC22D1, TSG101, TSPAN4, TTLL10, TUBA1A, TUBB, UBASH3B, UBB, UBC, UBE2I, UBE2Q1, UBL4A, UBR1, ULK2, USB1, USP49, UTP4,
VAV2, VCAN, VIM, VPS72, VRK2, VTI1A, WDHD1, WDR59, WWOX, XIAP, XPR1, YLPM1, YY1, ZBTB38, ZC3H14, ZC3H4, ZFHX3, ZKSCAN1, ZNF248, ZNF281, ZNF354C, ZNF717, ZNF827

Down-regulated or lower (500):
DAPK1, ABHD2, DDX46, LOC112694756, KLF13, ABCC2, ALDH3A2, PKM, PCNX4, AGTPBP1, E2F3, GIT2, EHBP1, GOLGA4, CTBP2, ARID2, KIDINS220, PRKCE, OSGIN2, AVL9, STK10, NIPSNAP1, GRID1, PTGR1, MED13,
UBE4A, RPS19, PPM1H, MGST3, PCSK5, RB1CC1, STRN, NCOA3, CAPZB, SLC38A1, PATJ, SCN9A, FRS2, ATP1B1, MKLN1, BICC1, GCNT2, PIAS1, FGFR1, OLA1, PPP4R3A, UTY, PIGU, PA2G4, CD44,
FTL, RHPN2, ASPH, GLS2, VPS13B, MUC5B, THSD7A, MCU, FOXO1, MAP3K14, LIN9, TXNRD1, XPOT, USP9X, CANX, HOMER2, AFG2A, HERC4, CHD7, MCPH1, PTPRG, NUP88, THADA, ACACA, EGFR,
PON2, CYRIB, TM9SF3, ZNF280D, SEC16A, IQCB1, CACNA1D, SEC31A, GULP1, MINK1, NEB, SH3RF2, CERS6, ANKRD44, CCT6A, SHLD1, SLC2A3, CDK13, EXOC6, ABCC1, TMCC1, ITGB1, TNRC18, NTRK3, HECTD4,
NCKAP5, FAT1, DHX57, TRIM24, NF1, DENND4A, UGGT1, SNRPB, PTK2, GPC6, USP34, NSD1, TAOK3, MON2, ATRN, PRRC2C, LARP4B, ELF2, GNPDA1, GCN1, YWHAE, RAB10, MAN2C1, DLGAP3, DNAAF9,
SIPA1L3, ADAM10, AP1S3, TRAP1, ETFA, ANKRD11, IGSF1, NUFIP2, NFX1, CSE1L, LSM14A, CUEDC1, NAA50, PLEKHM2, ANP32A, PRKDC, ZNF394, PRKCSH, RMND5A, IGFBP3, MPRIP, USP8, WDR43, FAM107B, SUZ12,
ARL15, RAB3GAP2, DMXL2, PLPP1, DHRS7B, ITCH, AMBRA1, PDS5A, RUSC2, TPR, SYNJ2, NPLOC4, SETD5, SPATS2, TOGARAM1, MYOF, CNTN1, KDM2A, UQCC1, ETNK1, NRIP1, PTGES2, ARHGEF3, USP15, R3HDM1,
AGR2, MTHFD1L, ICE2, CA12, SH3KBP1, DHX9, FGA, ELL2, PUS7, CRK, FBXW7, SKIC3, PIK3C2B, UBAP2, EIF2S2, KPNB1, CYSTM1, SMOX, GBE1, SIK3, RIOK3, ALCAM, HNF1A, PPP1R21, EPHX1,
HSPA4, ZFR, NCOA2, BRCA2, BRWD3, SCLT1, NFATC3, GMDS, STXBP4, ZBTB20, FGG, GOSR1, IBTK, QRICH1, PDXDC1, RALY, ATP1B3, GTF2IRD1, PAFAH1B1, PDIA4, MKI67, IKBIP, ZNF704, NDUFAB1, PTPN13,
PMEPA1, PPM1B, AHCYL1, SLC20A2, TRA2A, SGMS1, CYTH3, NIPBL, RBM39, NT5C2, S100A4, VDAC2, PDE7A, HS2ST1, HIP1, JMJD1C, AKR1B10, RPL7L1, AKT3, UNC13B, TBC1D8, PTPRK, NOP58, RASAL2, EPB41L1,
GPX2, SENP5, CELSR1, ZNF609, FUBP3, SLC7A5, AKR1C3, LAMB1, DDB2, ANK3, UBE2R2, NT5C3A, PLIN4, ZNRF3, FN1, CPEB2, DGKD, PM20D1, PRPF8, NAA25, ATXN2, CENPP, PUM1, RALGAPA1, SYT1,
GCLM, UBE3C, KRT8, ASCC3, SLC44A1, HMGCS1, EFTUD2, WDR44, TFPI, UGDH, ARFGEF3, ASH1L, YARS1, PPP1R13B, SNX8, PAPSS2, TPI1, WWP1, TMEM51, PLEKHH2, APTX, MAPK6, C5, CLEC16A, GPR75-ASB3,
USP32, SBF2, PPARG, AGPS, HSPA9, GNB1, UBE2H, KCMF1, SGCE, TM4SF20, IARS1, GAPDH, KIF21A, ATXN1, ABCD3, FHIT, DOCK5, EIF4G1, ELOF1, ZMYM4, REV3L, DNAJC5, HEATR1, NFIB, CENPF,
FAF1, ZMYM2, CEACAM6, PLD3, EZR, RRP1B, BRI3BP, INTS2, TNFRSF10B, ABCC4, KRT18, HSP90B1, ANKIB1, FGB, ZNF638, HNRNPC, MYRF, RBM15, ATRX, PCSK6, SUPT6H, CATSPERB, UTRN, BMPR1A, AAGAB,
PITPNA, METAP2, LRMDA, ADAM9, TNPO1, TNRC6A, STK24, DENND5A, TMTC2, TGFBR2, ZCCHC7, ZFAND3, MEGF9, TUBD1, ABLIM1, RALGAPA2, CHD8, MAP4, LRP8, SRSF4, FAF2, OSBPL9, PIK3CB, ARID4B, SAMD4B,
NEDD4, RTN4, ZC3HAV1, CSTPP1, MACF1, HSPA5, KDELR1, ZSWIM6, ANKFY1, USP36, BIRC6, TTC19, ADAM17, PANK2, MARK3, NDUFS1, DENND4C, SETD2, TGIF1, CELF1, ARHGAP32, PCDHB16, SHTN1, TPM4, UBE2E2,
NUP160, RAB35, MPP3, ZFAND6, TNPO3, ZFP64, RPS16, ENOSF1, PSMD8, PICALM, PKN2, UBE2K, ZMYND8, CD63, PDE3A, EP400, SLTM, SH2D4A, CAB39, SLC25A16, VMP1, SEC23A, GTF3C2, MTA3, PLEKHA6,
SCD, RBM47, ZDHHC20, SHLD2, ITM2C, LPCAT3, STT3B, GPRC5A, CCDC88A, SFXN1, MYCBP2, ANXA7, NRCAM, AKAP13, CLIP1, PPP1R12B, SMAD2, TMEM120B, ARPC2, RBPMS, HGD, DCAF1, CD2AP, DFFA, MAPK1,
H4C3, SAMD5, ARFGEF1, SLC22A23, SUCLG2, CFH, QPCTL, CCT3, MAGT1, ATP8B1, SMARCC1, IGF2BP3, EVA1C, CORIN, CMIP, PROCR, LRPPRC, CMTM8, ELMO1, BCL2L1, HIF1A, ANAPC5, GART, RETREG3, RBFOX3,
CCAR1, CSNK2A2, LPGAT1, SPTBN1, GFPT1, GSPT1, TMOD3, ITFG2, IPO9, THRB, NCOR1, PHKB, ATG10, CLIP2, SLC71A2, PER2, GGA2, CP, HSPG2, CTDSPL, HNRNPLL, NCOA6, PLCB4, NECTIN2, ANXA4
